Gene list: POU1F1 MUT MOUSE GSE3129 CREEDSID GENE 1729
Species: Mus musculus
Database: Enrichr library TF Perturbations Followed by Expression
Study: GSE3129
Set type: genes differentially expressed after knockdown, knockout, mutation or overexpression of the named gene
Resource: http://www.ncbi.nlm.nih.gov/geo/

Up-regulated or higher (285):
Aass, Abcc3, Acaa2, Acadm, Aco2, Acox1, Acsl1, Actg1, Adh5, Adk, Agt, Ahcy, Ak3, Ak4, Akr1a1, Alad, Alas1, Alb, Aldh1a1, Aldh3a2, Aldh7a1, Aldob, Amy1, Anxa8, Aox1,
Aplp2, Apoa2, Apoc1, Apoc4, Apoe, Apoh, App, Aqp9, Arg1, Atox1, Atp5f1a, Atp5f1c, Atp5po, Atp6v0c, B2m, Bckdhb, Bhmt, Bhmt2, Bsg, C12ORF57, Cdo1, Chchd10, Chpt1, Cisd1, Cmbl,
Cnn3, Cox6a1, Cox7b, Cps1, Creg1, Cryz, Cstb, Scp2, Ctsb, Ctsl, Cul4a, Cyb5a, Cyb5b, Cyb5r3, Cyc1, Cyp1a2, Cyp26a1, Cyp2e1, Dclre1a, Ddt, Dmgdh, Dmpk, Dnaaf10, Dnaja3, Dnpep,
Ece1, Ech1, Echs1, Eci1, Ehhadh, Lbp, Ei24, Eif4a2, Enpp2, Entpd5, Ephx1, Ephx2, Epn1, Esd, Etfa, Etfdh, Ethe1, Exosc7, F2, F5, Fah, Fbp1, Fbxo21, Fmo1, Fmo3, Fmo5,
Fth1, Furin, G6pc1, Gabarapl1, Galk1, Gamt, Gapdh, Gcdh, Gclc, Rgs16, Ghr, Gldc, Gnmt, Gpam, Gpr12, Gsta2, Gsta3, Gsta4, Gstk1, Gstm1, Gstm2, Gstm3, Gsto1, Gstt1, Gstt2,
H19, H3f3b, Hadh, Hadhb, Hao2, Hebp1, Herpud1, Hibadh, Higd2a, Hint1, Hmgcl, Hmgcs2, Hmgn1, Hpcal1, Hprt1, Hsd11b1, Hsd17b10, Hsd17b11, Hsd17b4, Hspa9, Hspd1, Hspe1, Idh2, Ift88, Igfbp1,
Il27ra, Inmt, Inpp4a, Bri3, Lcat, Lgals1, Llgl2, Lpl, Man2a1, MARC2, Mcfd2, Mdh2, Med22, Med27, Mgst3, Mpc2, Mrpl30, MT2A, Mylk, Naxe, Ndufa2, Ndufa7, Ndufa9, Ndufb5, Ndufb9,
Ndufs2, Ndufs3, Ndufs5, Ndufv1, Nipsnap1, Nnt, Nomo1, Nr1i3, Nudt19, Oat, Ormdl3, Otc, Park7, Pcbd1, Pcdha12, Pcid2, Pcp4l1, Pcsk6, Pcyox1, Pdha1, Pgam1, Pgk1, Pgm2, Phb2, Pipox,
Pklr, Pla2g12a, Plk3, Pnkd, Rbp4, Polr2k, Pon1, Prdx1, Prdx3, Prdx6, Psma6, Ptms, Ptp4a1, Pxmp2, Rab9, Rae1, Rarres2, Rdh16, Reep6, Retreg1, Rnf10, Rnf141, Zfp36, Rpl36, Rps2, Rragc,
Sar1b, Sardh, Sdhb, Sdhc, Sdhd, Serpina6, Sft2d1, Sfxn1, Sgta, Skic8, Skp1, Slc16a7, Slc25a10, Slc25a15, Slc25a20, Slc27a5, Slc2a2, Slc35d1, Slc37a4, Slc38a4, Smoc1, Snrpb, Snx3, Sod1, Sprr1b,
Ssr3, St3gal5, St6gal1, Stard10, Stbd1, Suclg1, Suclg2, Sun2, Tcn2, Tdo2, Timm13, Tlcd4, Tmem14c, Tmem205, Tmem38b, Tpmt, Tradd, Tst, Txn2, Txnrd3, Tymp, Ugdh, Ugp2, Ugt1a10, Uox,
Uqcr11, Uqcrb, Uqcrc1, Uqcrq, Wfdc2, Ybx1, Ywhag, Zwint

Down-regulated or lower (209):
Aadac, Abcd3, Acly, ADH1A, Adipor2, Ahsg, Alas2, Ambp, Ang, Apcs, Apoa1, Apoa4, Apoa5, Apob, Apof, Apom, Arf1, Arl5a, Arpc2, Tat, Atf5, Atp6v1g1, C1qa, C1qc, C3,
C4a, C4bp, C8g, C9, Calm1, Cd5l, Cd74, Cebpa, Cela1, Cfh, Cfi, Clec4f, Clu, Cog6, Comt, Cp, Cpt1a, Csad, Ctnnb1, Ctsd, Ctss, Cyp7b1, Dbi, Dct, Dnaja1,
Dpp7, Dstn, Eef2, Egfr, Elovl2, Elovl5, Eng, F10, F12, F9, Fabp1, Fabp2, Fabp5, Fads1, Fasn, Fdps, Fdx1, Fgb, Fgg, Foxq1, Gas6, Gjb1, Gjb2, Glmp, Gng5,
Gorasp2, Gstp1, Gstz1, H1f0, H6pd, Hamp, Hes6, Hgs, Hif1a, Hk1, Hmgcs1, Hpx, Hsd17b12, Hsd17b2, Hsp90b1, Hspa5, Hspa8, Dap, Id2, Idi1, Ifi27, Ifitm3, Igf1, Igfals, Igfbp2,
Igkc, Igkj1, Itih1, Itih2, Itih3, Itih4, Kng1, Krt18, Krt8, Kyat3, Lcn2, Ldha, Lifr, Lipc, Lrg1, Lrp1, Lsr, Lss, Ltbr, Ly6e, Manf, Mbl2, Morf4l2, Mpeg1, Msrb1,
Myh9, Ndfip1, Ndrg2, Nherf1, Npc2, Nrp1, Orm1, Orm2, P2rx4, Pcyt2, Pdia3, Phlda1, Pigr, Plbd1, Plg, Plin2, Pltp, Ppib, Prdx4, Proc, Prtn3, Psd, Psmb10, Psmb8, Psmb9,
Pter, Ptma, Pzp2, Rab5c, Rdh11, Rela, Rgn, Rnase4, Rpl22l1, Rpl3, Rpl34, Rpl37, Rpl37a, Rpl41, Rpl7, Rpl8, Rplp0, Rps15a, Rps24, Rps27a, Rps6, Rrbp1, Saa2, Sc5d, Scarb1,
Selenof, Serp1, Serpina10, Serpina12, Serpinc1, Serpinf2, Serping1, Spp1, Sh3bgrl, Sigmar1, Slc10a1, Slc22a1, Slc25a19, Slc39a7, Slpi, Socs2, Sqle, Srebf1, Srpra, Me1, Tff3, Tfr2, Tmed7, Tmem176a, Tmsb4x,
Tpt1, Tram1, Tspan4, Tspo, Tuba1b, Tuba1c, Ubb, Vtn, Xbp1
